# Tadalafil_CHP-212

Organism: Homo sapiens
Source: Harmonizome dataset Tahoe Therapeutics Tahoe 100M Perturbation Atlas
Set type: drug perturbation
Association: gene-drug perturbation associations by differential expression of gene following drug perturbation
Measurement: gene expression by RNA-seq

Tadalafil perturbation in CHP-212 cell line (Tahoe Therapeutics)

Increased expression (100):
DDX1, FAM13A, HELZ, MEF2A, UBR5, RBPJ, FNDC3B, NAMPT, NDRG1, FNBP1, ACSL3, WAC, KDM3A, USP3, WDR45B, KMT2E, XPO1, ZNF292, REV3L, NPEPPS, NFAT5, CD36, RAB6A, ZMYM2, PPP2R2A,
PICALM, NUP58, PIAS2, FHIP1A, MEIS2, ZNF148, CDH10, SNX13, CCNL1, QKI, PPP1CB, FXR1, P4HA1, TLK2, OGA, SPTBN1, HIVEP2, RIOK3, TOP2A, CDC73, DTNA, ADGRG6, STARD4, COPA, DDIT4,
MSMO1, MINDY3, SH3BP5, RNF145, RTN4, MDM2, BTAF1, KMT2C, INSIG2, FOXO3, TBL1XR1, TOP2B, HIF1A, ATP13A3, NEK7, TFG, NGLY1, GPBP1, SLITRK6, CUL3, ERO1A, CCNY, GOLGA4, LAMC1, RFX7,
UBA6, ESYT2, RBMS1, PTEN, MXI1, YME1L1, DST, KDM1A, PGAP1, CDC50A, HNRNPU, USP12, GPRC5A, ARHGAP9, SOS1, ASPH, GSK3B, ERRFI1, CASC3, SMG7, CHD1, ARHGAP12, PPM1D, SLC25A26, PJA2

Decreased expression (100):
IGF2, GAPDH, LSAMP, VCL, VIM, ACTG1, NRG1, BPTF, PTPRD, COL1A1, RPLP1, TLE4, ZSWIM6, TPT1, RPS24, HSP90B1, NALF1, VMP1, EIF1, RPL34, RNF213, THSD4, BCAS3, THBS1, GREM2,
ZBTB20, DPH6, RPL19, EEF2, PTMA, SYT1, EGR1, MBD5, BICD1, PRRC2B, HSP90AA1, CHD9, PDZRN3, PRKCA, RPLP0, CPED1, FMN1, GATAD2B, RPL38, LGR5, TPM4, KLHL13, RPL35A, S100A9, SMYD3,
DNAH14, RPL30, TPST1, IER3, ZNF609, RPS19, PARP14, RPL31, AEBP2, POLR2A, RPL37A, SEPTIN2, IFI16, RPL7, IMMP2L, TMSB10, HNRNPA2B1, CUX1, PCNX4, RPL12, TOMM20, TPM1, RPL36, ARID5B, EHBP1,
GPC5, HSPA5, GATA3, SOX4, SMG1, ANKHD1, SMARCC1, R3HDM2, PAN3, RPS23, CACNB2, NPAS2, RPL23, CAMKMT, TIMP3, S100A6, DDX5, LRFN5, AP3B1, DSTN, RPL26, SMC5, CFDP1, HNRNPH1, TBCA
